Screen: Hypoxia-responding essential genes in Hep-G2, Low oxygen 1.0 %
Species: Homo sapiens
Database: BioGRID ORCS
Cells: Hep-G2 (Hepatoma Cell Line)
Setup: Other, 3 Days, Low oxygen 1.0 %
Phenotype: response to oxygen concentration
Library: GECKO v2 (CRISPRn, knockout, Cas9)
Format: Pool, negative selection
Genes scored: 3103
Analysis: MaGeCK
Study: Niu Y (2021), PMID 33813748

Hits (3099):
GOLGA7B, SRGAP1, OR5A2, AARD, PDIA4, TCIM, SPRYD3, HSD17B7, TBCCD1, VAPA, IDE, PROX1, FKBP1B, SLC24A1, ZNF598, INTS5, SH3D19, CLEC4A, DEFB108B, ADAMTS2, JMJD8, ZNF415, MED18, IFI30, EPC2,
GPR39, TPRG1L, PRKG1, SHH, EBPL, ZNF408, ZRANB3, EIF3A, TRAPPC9, DUS1L, TMCO6, PPP2R2B, BET1L, PIGB, HES1, PCSK4, CA3, PNN, TMEM123, DNAJC22, TFCP2L1, ZNF263, SCML1, C1QB, TRPC5,
ZNF621, AVPR1B, RPL10, MRGPRX4, COA3, FOXK2, PDC, FOXA2, GPR142, ARHGAP36, GGA3, FOXN4, ADAD2, PDE1A, UFD1, BOP1, C1QTNF8, DNMBP, SLC25A16, PRKAR1A, GLRX3, PADI2, CENPS-CORT, KMT2E, AKIRIN2,
GRIN2D, ANGEL1, MEGF11, SCAND1, FFAR1, NOVA1, F2RL2, GAS1, KIF24, MRGPRG, CCDC61, DRGX, ARID5B, IQCF1, PRR21, NKX6-2, TMEM121, USP17L7, APMAP, TMEM234, GPRC5A, RXRA, MANF, OR5K1, COLGALT2,
PCDHAC1, CATIP, HMGN1, HMX1, QDPR, CLEC19A, SUSD1, ZNF362, OCSTAMP, OR13G1, TMEM109, HEXD, TPP1, KLRC3, CEP68, GPRC6A, TROAP, OVOL3, ZZEF1, GNG12, TBATA, TULP2, CEBPG, MYT1L, ZFP36,
POLR3E, UNC119B, PITPNM2, KRTAP10-11, QRFP, GPBP1L1, CNPY2, BCL2L11, NOX4, ZBTB41, SLC23A3, EZH2, CBX2, SMARCC2, SOX8, PIK3CA, XCL2, PFDN1, AKAP9, LCLAT1, DLD, EIF1AY, TYMP, TNFRSF11B, UBE2E3,
PGAM4, SUSD2, COPS4, RFC3, RILPL1, PAFAH2, NHLRC3, RTN3, SPMIP9, AMMECR1L, AP1G1, DOT1L, NRXN1, ULK4, KIF20A, FAHD2A, SIX1, VPS37B, ZFAND2B, SMARCA5, NAP1L5, MAMSTR, DPPA3, GTF2F1, DPH3P1,
NPHS1, METTL27, TBC1D26, APLP1, DCAF17, RBM26, C22orf23, GOLGA3, RBP4, NFATC2, GRAMD4, DOCK2, LMBR1L, APOBEC3A, LTBP4, CRIP3, GPHA2, H4C14, SLC26A4, SLC15A2, OTOL1, TAS2R60, FAM217B, R3HDML, PDE1C,
GPR108, NPY4R, CDC45, AEN, SEC14L5, RTL8C, RAB3C, KLK11, HEPN1, OR2T29, NOLC1, MRPL57, RNASE4, CDKN2D, FAM167B, FXN, ING4, LILRB1, ZFP30, DCC, ANKRD30B, ATP7B, ABO, TFAM, SFTPB,
EHD1, GTF2H4, IDH2, LPCAT1, INPP5J, LY86, SLC38A12, CLIP2, AADACL2, RPS11, ARSA, SPAG6, GLMP, TUB, NXF1, INO80, TMEM256, MRAP2, ZMYND19, FANK1, C1QTNF1, GSTT1, OR52I2, MAPT, RTBDN,
WDR76, TMEM253, KAT2B, SLC5A3, APOBEC3G, ZBTB6, CELF6, TFPT, MOCS2, KLC4, CYP2W1, NOP9, PNISR, GNB1L, TWIST1, DRC1, C5orf34, INTS6L, RHOXF2, ADGRG3, ENAM, GORAB, EDF1, SLC35G3, DOCK9,
PCDHGB3, NRG3, FILIP1, MELK, CST11, REXO4, SYNE4, PIP4K2C, EIF3C, ARHGEF17, ZNF358, FAM89B, DNASE2, OR10H2, RGS20, ADGRE5, PDE3A, CRH, FAR1, ZNF837, FAM76B, CXCR4, PLEKHG2, TRPV3, S1PR2,
DCUN1D5, GSTO2, ARSF, WDR72, ZNF83, GARNL3, CUX1, CMKLR2, CDC25A, ARFGEF2, SEMA7A, CYP4F22, PPP2CB, NAALADL2, AASS, CCDC12, AGO1, CT47A1, FGF11, PPBP, SNX13, CCNF, SLC52A3, VPS11, CNBP,
NLGN4X, BUB1B, OR56A4, CAND1, DHRS4L2, TPCN2, ARID4A, OR6B1, ZFP82, NR4A1, PEX6, SLC6A8, SNAI1, MLN, GRB2, MPC2, C15orf61, KRTAP22-2, SUPT3H, FAM3B, MIF4GD, NDUFB4, WNT1, TTC39B, WDR88,
ASAP1, ATP13A3, ACSF3, RAD21, NAPA, PCDHA4, POM121C, TTI1, OTOF, HERC2, C6orf141, SLC66A2, PRODH, CNOT4, ALDH3B1, RIMBP3, ADGRE3, FOXH1, RALGDS, SPOCD1, FLNA, KLHDC4, FAM193B, RPL37, DNAJC5G,
PRPF38B, OR4C12, FAM53B, TACR1, OR6C6, DOCK10, OR8B12, DCAF1, SCO1, SLC4A4, CEP63, MEP1A, DPH7, CYP2U1, STPG3, APPL1, ENPP1, DUSP15, PRAMEF13, SERP2, BRAP, RRBP1, NCOA1, PPCS, PAIP1,
PHYHIPL, LPAR6, MAP3K21, LRRC31, DENND3, LONRF1, CNGA2, PHLDB2, NUDT16L1, VSTM5, RXRG, PURA, ZNF283, PKLR, NDUFS1, SNAI3, PCGF1, FMNL1, HMOX2, TM2D2, TBC1D31, NPPC, DNAJA2, RNF207, TIPIN,
FLT3, ATXN1L, H2AC1, GNAQ, TTLL4, SESN2, ZNF431, PPM1F, REEP5, ATP4A, FARSB, EPHA6, SNHG32, TSPAN19, CFAP263, ACVR2A, THOC1, LGALS13, OSBPL2, JAG1, RPGRIP1L, ZBTB49, SLC28A3, SMIM22, MICU2,
KCNN4, SLC22A24, MSRB1, RPS13, ZNF561, NTS, PCDHB7, KCNN1, DRICH1, RIPK3, AKT3, RPS5, GTF3C1, DBNL, TNP2, CDK19, OGG1, H2BC13, HAUS2, APOL3, L1CAM, MCUB, KPNA5, CLIC3, PRPS1L1,
GCNT7, LMOD1, DRAXIN, ZNF394, TMEM18, GLYATL1, GALE, ETV6, NUTF2, ZNF488, PBK, ATP6V0A4, TMEM235, METTL23, PANX2, SCYL1, KIAA1614, CAMLG, PDE8B, HNRNPA2B1, KNOP1, PNMT, EEF2, CDKN1A, CALN1,
ARHGAP10, CDH16, DDX17, SLC41A1, DERL3, BTG3, CD226, GNA13, FPR2, TCN1, TRAF6, MYO1F, PPT1, CCDC40, FMO4, GPR50, PPP2R5E, HPS6, PCBP2, SRA1, COG3, IRX6, ARMC10, PCBD2, TBC1D8,
ASIC5, AGPAT4, KCNA7, GLRX2, PRDM1, MEMO1, ADAMTS10, CLIP3, POU5F2, GARIN1A, KRTAP2-1, KCNS3, SKP2, RNF34, NMUR1, GPR137C, PSMF1, HK1, ZNF730, GPM6A, GRM3, KCNMB1, STEAP2, TMEM178B, SDHD,
GATA2, MVB12B, TPR, PTCH1, ASPHD1, WDR83OS, COL22A1, GFRA3, AGBL3, LSM6, BAZ2A, ZNF528, GZMB, ZNF778, PRKX, HNRNPA1L2, TIMM10B, MPST, ZNF780B, DALRD3, DCTN4, FAM222A, OGFOD1, ANXA11, FUT3,
ADAT1, ACKR4, UBE4B, CIMIP4, SPP2, SNED1, RFPL2, HLTF, FRG1, GEM, DYNLT4, CHD9, GRSF1, MTRFR, TMEM278, MAGEA6, CRTC2, DACH2, MSH4, WFDC5, GALNT6, CSNK1G1, GRAMD2B, TCEAL6, MTG2,
HACD4, ITPKA, ACSL6, ANXA9, ZNF41, SFTPA2, CFAP90, LHX4, TRMT11, RASGEF1A, PDE7B, PLCB3, MS4A2, HGS, BTBD8, IRAK3, 285464, ETS1, ECI1, UTP18, P2RY8_X, HERC6, OR5L2, C10orf88, HR,
DPH6, SLC30A1, PTPRS, PDF, NARS2, SLC39A6, IPO7, MOSPD3, UGT2A1, GPATCH8, KLK15, TEX29, TTC29, MSN, SLC30A9, 401052, SATB2, TNIK, MAP7, DKK2, MYH10, MYL4, BTK, ZMAT3, PGAM2,
CCDC122, SAXO1, ACTA1, TF, DNAJA3, HES4, F11, GCSAM, WDR81, CPAP, PMAIP1, NPIPA5, CHRND, MAPKAPK2, SLC35E3, AKAP7, GIPR, FCRL4, KNG1, CCNH, LMAN2L, TRIM16, GANC, RUNX2, KRTAP5-3,
SRL, EDN2, UQCR11, BMS1, ERN1, GFM1, PON2, NTNG1, IGFALS, ZGPAT, NPEPL1, C1orf56, CLPSL2, ASIC3, ESPL1, RTN4, DUSP13B, HAPLN2, HIKESHI, HDLBP, PON3, PER3, ST14, HP1BP3, BAIAP2L2,
LRRC32, ADAMTS12, PHLPP2, ELOF1, HSPA1A, GABBR2, TIMM8B, ADAM21, CCL22, MIF, IQCF6, VNN1, ZNF615, DEFB125, RFNG, TMEM265, NANOGNB, LCA5L, PPP1R3D, ACKR2, SP100, LRP5, TTC1, CHRNE, GPRC5C,
ZNF114, CYP4A11, TAS2R38, MYH6, APCDD1L, VAMP1, SLC25A21, CMTM2, UCN2, CSNK1D, NDUFA2, JADE2, COA7, BCAS4, RPS18, ANKRD50, RCHY1, OR51F2, FCAMR, TDRD6, PJA2, ZFPM1, DUSP12, BICD1, FFAR4,
SART3, DPEP2, ASB8, GDF6, RAB27B, SRP9, ASPH, GCNT1, PCMTD1, ACTC1, MISO1, NBPF15, OR1L4, ATPAF1, RYR2, ABHD14A, CPSF6, SPNS3, SRSF10, HOXB13, ANO3, TMC4, HYCC1, DVL2, ACVR1B,
ATP6V0E1, OR51T1, CA5A, IL10RA, ZNF699, PPIAL4E, PDZK1, RBPMS, TMEM255B, AGR3, TMX4, TTC24, TMEM184C, ISOC1, SYN2, USP43, IL11, ATP6AP2, C5orf47, TMEM212, METTL18, MUTYH, FAM47E-STBD1, GSTK1, TEX261,
EME2, GRXCR1, KRTAP19-7, TIPE1, CD63, FAH, RABEP2, FGF10, CETN3, NUDCD2, ZNF691, SASH3, RNF166, ENO1, SUFU, SFN, DUS2, GOLGA6L4, TMEM213, UGT1A10, MRAS, CHPT1, MYO15A, MTMR1, OMP,
NCKAP5, RNF152, ATAD2, MTBP, RGPD1, LHX3, EIF1, BRD2, MAGEB17, MLH1, OR2C3, CRYL1, ADAD1, BLCAP, LEO1, ELMOD3, UBN1, DMTN, FAM161A, PRR20A, TRIM47, FAM111A, LRRC4, STAT1, LTBP1,
SERPIND1, CETN2, LPA, GPR37, SLC11A2, SMOC1, PRSS21, TTF2, LY6S-AS1, RAB29, MPP7, C3orf38, CCL28, PCDHB8, ZC3H11A, SNRPN, MKNK2, MTERF3, RTN2, RMDN1, SERPINB3, MAGEB16, LMOD2, RIN1, CEP15,
EMILIN1, GUCY1B1, CPT1C, SNCAIP, ZXDB, RASL10A, FBLN7, TRIM39, UNC45A, CXCL6, HELLS, SNTN, GOLGA1, BOD1L2, CLN6, TBC1D28, SLC19A2, GTF2A1L, LSMEM1, PDCD6IP, CMTR1, DLG2, CAMTA1, GPR135, TUBA3C,
STARD4, DNAH6, ALDOB, WDSUB1, SLC7A6, G3BP1, UFSP1, TRIM7, ALPL, SRCAP-AS1, NTN1, RPSA, PRAMEF10, ADGRA1, DDX5, MDM4, COASY, KY, NFE2L2, WDR87, PSG9, RILP, OR1F1, TMCO4, KRT17,
ENPP7, PTK7, CRKL, HCFC2, ARRDC5, LCE3D, MYO18A, COX6A2, SCN8A, CD48, RNF128, PLXNA2, ASF1A, IFNA4, ATXN7L2, PTPN20, GCH1, UNKL, PACSIN1, SCAMP1, FOSL1, BTN1A1, PSCA, FRA10AC1, STXBP2,
WARS2, ERICH1, C11orf91, MNAT1, ACAP3, PPAN, ELOA3P, WNK3, PRSS3, SMIM21, PLAGL2, HCLS1, HEMK2, ALDH3B2, SFI1, LAT, FAM153A, NMRAL1, DNMT3A, SLC17A8, EXOSC5, TMEM218, CTNND1, WHRN, SLC1A5,
UBOX5, HIGD1B, CTCFL, SEC61G, TLE4, AK2, ARHGAP17, ANGPTL1, TMPRSS12, COX7B2, CD300A, FBN3, HRK, JAG2, FOXC1, SRSF6, TMEM130, NIPA1, SH3RF1, TPGS1, ADCY5, RSRP1, DBF4, MEP1B, RAB11FIP4,
PARD3B, DGKH, HAUS5, WRAP53, NYAP1, CD1D, AGK, ROCK1, TNFRSF10D, TAS2R31, FBXO16, ZNF746, EHBP1, ATP8B2, COMMD7, DENND10, SEMA3C, MTSS2, RIIAD1, LRIF1, SRPK2, GPRIN1, NHSL1, CISD1, BEND3,
FIBP, OR14C36, CEP83, TNFAIP6, TAS2R16, CD40, GABRB3, MTFR1, IL15RA, PCSK1N, EFNA3, CTSV, SSX2B, ABHD3, ARPC1B, CXCL10, MIA3, CPNE8, IMMP2L, DHX34, MAPK6, ABCB6, CXCR3, TIMP3, GLOD4,
ATP6V0C, CXCR1, SPRR3, MYBPC2, SEMA6B, ATP2A2, NDUFC2-KCTD14, TBX21, SMIM8, FGFR4, NLRX1, PALS1, SEMA6C, FABP5, IFI16, RAP1A, CD300LD, THUMPD2, DCANP1, GBP6, FKBP1A, ELOA, PHKG1, MRPS35, ARL14EP,
HIF1A, APAF1, CT55, ZNF174, KRTAP3-2, ZFTRAF1, OSGIN1, REG1A, PRR18, H4C3, HNRNPA1, USP47, ELMO1, TAGAP, SLC35A4, CKMT1A, ADSL, CHAC1, MYO5C, TMEM45A, REM1, POLR2F, LTN1, HOXD12, BFSP2,
KCNN3, ZNF445, GHRH, CXorf49, ITPRID2, LRP10, TMEM167B, CHAC2, MVP, CRYBA4, RGMB, RPL41, POP1, RPS15, PRLR, CXorf58, EEF2K, QRSL1, PLEC, IQCF3, SOX3, NRN1, LGALS9, FZD7, THOC7,
CLDN8, CHRM4, CNTLN, LPCAT3, MS4A15, TTI2, NLRP8, PGM2L1, SOX6, MYMK, ZNG1E, KCNIP2, RNF8, CARF, CFAP36, KPNA4, LRRC19, ETV7, BRCC3, PSMC3IP, TTC13, CCNL1, TOMM40, PLEKHD1, LIG4,
TMEM14C, DNAAF10, TCF4, OR2AE1, MTMR14, TMEM176A, MRPS9, PTPN21, CATSPERH, DNAJC2, ERI1, ZNF570, RBM14, DNAH12, SMS, ITGA2B, NDUFA1, RORA, DOCK4, IFI35, AEBP1, CREBZF, TRIM77, SORD, GCK,
METTL1, KRT16, INIP, EMC3, ACAA1, ZBTB25, CC2D2B, NXN, RIMOC1, AVIL, VRK3, MFGE8, RAB11A, CPNE2, ZNF470, GORASP1, DLK1, GSTA2, OR5AU1, GSR, CALB1, CHST9, P2RX3, PPP1R42, ERCC4,
CLNK, CASP1, SETMAR, MPHOSPH6, POC5, SRR, ZSWIM7, KRTAP5-7, WTIP, ZNF524, CLPB, HILPDA, REC8, OBP2B, MTR, SLC6A2, LINC02870, HTATIP2, CRMP1, TINAGL1, BMP3, TBC1D15, C9orf43, PPP4R1, MIMS1,
KCNA6, ZBTB43, AKIRIN1, MLLT11, HS3ST6, IFT70B, PPOX, MCU, CIAO1, GNG8, UTRN, PUS7L, NRM, CLUL1, EFHB, TMEM39B, ATE1, SPAG7, USP16, GPX8, KRT86, IPO13, PTCHD3, RPAP3, CTAGE1,
MIEF1, PCDHB2, XAGE2, RGS19, LRRC10, HEATR9, H3C7, LRRC57, SYTL3, KCTD1, ENPP3, TMEM54, SLC5A10, CFH, CEBPB, CDKL1, PTBP2, FOXA3, RAB37, ZSWIM2, LINC02877, RNF13, ZNF43, ANKRD13C, LUZP2,
HSD17B13, VPREB1, KRTAP10-4, OBP2A, NRN1L, ACTR6, MGAT2, DRD3, DEFB107A, STT3A, FOXE1, SMIM43, RIMS3, CCDC146, APOH, LSAMP, SBNO1, ELP3, STX6, OTUD7A, KCTD3, PSME4, POU5F1, NYNRIN, CSF1R,
IGF2, TCF15, CUL3, NEXN, GINS3, SLC25A36, ARHGAP42, SETD7, SGF29, RING1, DEK, RPL35A, FOXP4, DEFB114, SLC25A48, EXOSC8, LYSMD1, NAA30, PSMD4, FAM168A, BRICD5, NPLOC4, RYK, PNPT1, CEACAM16,
CHST13, ZNF93, B3GNT3, TLR5, MAVS, CRY2, PFKL, DDIAS, BAIAP2L1, PRR9, FTSJ3, CXCL8, TRAPPC4, FHIP2A, GJA1, CD164L2, F3, RRM2, FBXO43, GABRA4, CACNG4, RUBCNL, GIMD1, WBP1, C1orf52,
NUCLEOLIN, TTC33, CENPN, AXIN1, SAMD4A, C22orf46P, ZNF282, SHCBP1, SLC34A2, APOL5, PRPF6, CCNB1IP1, GLDN, ZBED10P, CCDC110, RPRD1B, IPMK, SLC39A8, VAMP7_X, UTP25, HECTD2, PAK4, CCNYL1, KTI12, TPD52L3,
ACER3, PEG3, LAMC2, RNF125, PCDH11Y, TTC21B, TRIB2, OGFR, PPP6R3, FAM86B1, PAK6, HOXD1, KLHL3, MOXD1, TOMM34, OR4F16, GRXCR2, TP63, PLA2G4E, GCNT2, INTS11, RECQL, CEBPZ, OOEP, RPP40,
SAA2-SAA4, RNASE1, TNFAIP2, ZNF451, NLRP10, CENPH, OTUB1, PAOX, GREB1L, FAM124B, CENPA, MLNR, SIGMAR1, GALNTL6, OR11H12, MARCKS, NUP214, MDH1B, PGM1, ALG3, MEAK7, ZNF556, LTV1, STARD10, CASTOR1,
CHAMP1, MACO1, CSK, SOSTDC1, TASOR2, HUS1, CAGE1, HPS1, DDHD2, RBM43, CABLES2, USPL1, WDR46, COMMD2, CERS4, RFC5, PAK1, PRKAB2, CEP295NL, PXT1, RPL24, H2AC8, TNFRSF4, DACT3, LRCH2,
MAPK13, AFDN, PAFAH1B3, ITPR2, MSANTD1, RORC, NCF2, ABCA13, SLC22A25, C9orf153, OR11H4, AMN1, KLHL11, RAB3B, CEP43, LRP3, RAD23A, HOXD4, ZNF703, AMDHD1, CTSG, LYRM1, GALNT10, MAGEA1, NUAK1,
ELMO3, DARS2, PIP5KL1, PRR12, PLSCR4, HNF1A, NDUFAF8, PCDHGB1, SLC2A3, SRMS, OR4S2, MRPL43, EIF1AD, ZNF814, FBXW12, NCCRP1, DNAJC10, VSTM4, AMY1A, ADRA1A, TUFT1, EPB41L1, AFP, MGST3, GALNT9,
CDK5RAP3, RIT2, C1GALT1C1L, LRRN4CL, FOXP1, MCOLN2, SFTA2, DAP, TSHR, GUCY2D, JSRP1, RTCB, CRTAP, GPAM, SIRPG, HACE1, RAX, TLR4, IL4I1, WIPF1, HDAC2, LAD1, KCNV1, HOXC13, CACNA1G,
PRAMEF8, AIMP1, PRTG, STAB1, OR6Q1, IFT27, DPPA2, YTHDC2, YWHAG, PRAMEF4, DENND5A, SPIN1, FDCSP, SPATA31A7, WLS, IRF5, C17orf107, SP3, OPALIN, FHDC1, TMEM165, RDH8, SIGLEC11, PDCD6, KRABD3,
ORMDL3, NCF4, CLCN7, ATXN3, TCL1B, ZNF423, PTEN, KAAG1, TTLL9, CXXC5, ZFAND2A, VPS18, PUM2, SPATA31C2, CFAP126, GNG10, WDR62, TMPPE, MKKS, MED7, OR5C1, ESAM, FARP1, PINLYP, SELENOK,
RAB27A, DGKA, SLC12A2, ENPP4, ROCK2, HIP1, OLFM2, TRIM56, METTL21A, SNX25, P2RY4, ALOXE3, SPICE1, GFUS, EXOC6, HBP1, ABHD14B, SYT16, RALGAPA1, OR4M1, FRAS1, GP1BB, EIF3L, CPA6, SLC31A2,
GAPDH, RBP2, TMT1A, ZZZ3, ELP5, EXOC7, PRR11, C1QTNF12, CLSPN, ISG15, ERG28, GIT2, ASXL1, IFI44L, LURAP1L, TMEM117, CPNE5, CCM2, MRE11, SMAP1, PLPBP, DCTN5, TMCO2, MYADM, FLI1,
RGPD4, ZNF99, UCK2, NDST3, OR1A1, MST1R, C1orf87, LCE1A, FLVCR1, QTMAN, LCE1B, SLC6A7, SYCP2, RAB3D, CCT2, IL12A, PPM1E, AIM2, DPEP1, SLC39A10, DNAH5, SLC39A2, CHRNA10, ADGRG4, KRTAP5-1,
CASP3, TUBA1C, MSANTD3, SPANXN4, SMCO3, ZGRF1, FEM1B, PDLIM4, MPL, IL18BP, OR56B4, MYOZ3, LAMC1, FLT1, CORO1A, HHLA2, SMIM17, APOC3, SERPINB1, PABPC1, ADAMDEC1, ZNF841, MMP3, BIN1, SLC25A41,
RPL27A, MAPK8IP1, HOXD11, MATR3, MUC12, TRIP12, SLC22A7, OR8G2P, FBXL12, DBF4B, BIRC8, NACAD, BCKDHA, LINC01387, STK16, PRDM4, FAM169A, NCOA4, RTP2, METTL14, LDLRAD1, ZFAND1, SLC8B1, SLC6A15, NDUFV2,
BCL2L13, HS3ST3B1, RGN, SLC5A11, PDIA3, TBL3, H2AB1, FUT4, FAM25G, CYREN, ZNF519, MARK1, TMEM196, SPG11, FAM221A, TMEM230, CACNG1, SUOX, SLC22A15, PDE1B, REP15, MECP2, YPEL3, RNF130, SEZ6L,
OTUD4, RELL1, IAH1, NIP7, TIMM10, TTLL6, SLX4IP, PDIA5, HNRNPH2, YTHDF3, CYP17A1, MRPL21, CLPX, SLFN12, PCDHA9, GPS2, MRPL38, UGP2, CCDC186, RANBP17, GLRA3, LINC03034, RNF19B, RLF, MAL,
ACYP2, IL21R, KRTAP19-6, PRDM9, COX6B2, CD163L1, SERBP1, TNRC6B, SLC25A18, GGCX, LRRC66, MYOT, PLEKHA3, SLC35E4, UBASH3A, FEZ2, GFRA4, FERMT2, RPN1, COL19A1, NPRL3, LIPM, TDRD10, MAP3K19, GNPDA1,
CDAN1, PARP8, IPO8, LEKR1, ELF3, SLC7A13, FAM133B, PRR15, SULT1B1, PRKCH, RAB5A, HRH1, MUC2, OXSM, MRPS7, PCDHGB2, IGSF5, PLEKHM3, CMPK2, OR52E6, MAP1LC3B, IDH3B, PRODH2, POTED, SLC39A4,
EP400, INTS12, GPR162, PRPS2, RHOF, DDX24, MAIP1, DEFB126, MACIR, XKR3, RPL4, FLJ25363, PTOV1, PLAC1, MACROH2A2, EIF2A, JAML, AP5S1, PBX2, TMEM233, PMP2, PTPN4, FHL3, WDR44, KCNH5,
ANXA1, AARSD1, EAPP, SPRTN, GEMIN6, FAM209A, IL9R_X, RPL23, GNPNAT1, DRC10, UQCC1, OR12D2, GDA, PSTPIP2, ZNF572, BAIAP2, THAP3, SLC19A1, LPP, TRRAP, SGSM1, FBXO5, DOCK6, RIMBP3C, IFNA16,
GGT5, RAPGEF2, SLC75A1, BPIFB6, PLEKHG6, MFAP4, AFAP1L2, FBLN2, TMEM268, CDY1, UFL1, VPS4B, UMPS, PNMA1, SLC35F3, ERCC6, TRIM3, GIGYF1, CPD, MAP2K1, EXOSC4, TFPI2, DGKQ, PRIMPOL, TAS2R39,
SLC4A8, ONECUT1, BTRC, CNNM4, CFAP99, CIB1, PABPC1L2A, VTN, RPAP1, GTF2E2, XAGE1A, ZC3H15, FOXS1, PRDX4, DTX4, PLPP3, DOCK3, LINGO1, DHX32, PHF21A, PSMG2, SIDT1, RGPD6, TXNRD3, ATIC,
DUS3L, SLC22A16, KLHL7, IKBKG, DAB2IP, SHROOM1, FOXP3, ACKR1, L3MBTL1, PTP4A2, CALHM1, SNX22, SMG1, CRTAC1, CAMSAP1, SMURF1, XCL1, GFOD1, RMI2, LY6G6C, FTO, ST3GAL5, CACNA1A, MINDY2, TRAPPC3,
H2BC15, GOPC, IVD, TEKT2, GIMAP7, FOXD4L3, MYRIP, GMIP, BST2, PTPRT, OR52M1, CHAF1B, HHATL, AHSA1, SCAPER, SLFN14, HMHB1, CDK5RAP1, C3orf70, CCKBR, TTN, PCDHB9, GDE1, LILRA3, GNGT1,
RCOR3, KLHL20, OR10H5, KMT2A, SNX11, SLC25A25, OR4Q3, FBXO7, FUT2, FGD1, KAZALD1, ARHGEF10, ASRGL1, CRYGA, KCTD13, TXLNA, SRRT, HNRNPCL1, ZDHHC21, TCP10L2, BBS9, ANKRD26, RBMX2, GRK5, PPEF1,
VSIR, GALNT7, CNFN, DAZAP1, KHDRBS2, LYPD5, CD72, IFT172, EAF1, EFHC2, AZIN2, ADH6, BPNT1, HSD17B6, MAD2L1BP, ERBIN, LINC01619, ACY3, TMCC2, SERAC1, NFRKB, IDS, CIAPIN1, MTRNR2L4, LRIG1,
TSPAN13, CMTM7, CYB5R5, LAMA3, PIGO, PAX1, SPECC1L, HHIPL2, ELFN1, PLEKHM2, FCGRT, PIGH, SMIM20, FCER1G, HSDL1, CBLN3, CPT1B, PRR35, SH2D3C, ANGPTL3, PHF6, LNX2, C1orf216, TPCN1, CFP,
GPC3, ZNF697, CTSF, SYP, MTERF4, XRN2, ISY1, UPP1, LRRC43, TMEM140, MC3R, BSPH1, PDZD11, FAM168B, MEX3A, POLR2M, ELAC1, SPINT4, NDUFB10, OR6C65, SMPX, CENPC, FCRL1, C19orf48P, OSCP1,
SEMA3A, ARL6IP6, CHIT1, ZG16B, U2AF2, SOX4, ZNF560, SOX5, DHTKD1, ARL6IP5, NEURL1B, P2RX5, MYBL1, TBX3, FAM78A, OR1L6, ICAM5, NDUFA7, CDS1, RBMX, PPM1J, DCLK1, WDR91, USP17L24, WDR70,
LAMTOR4, SMR3B, ERVMER34-1, ABCA8, SEPSECS, H2AB2, ZNF385A, PRR3, H2AC7, LCNL1, COLGALT1, PTPN13, FCRL2, ANAPC15, RGR, SRP68, CDPF1, CCDC97, MAS1, ENTPD1, VCF1, ZNF518B, AMT, SERPINA3, UBXN10,
CSAG1, RAD18, NUP35, RIMKLB, KRT82, DBI, ADAMTS3, KRTAP4-2, TNNI3K, SMCP, SIAH1, UBE2D1, RSAD2, MTIF3, DTX3L, OR5T1, TMEM107, DRG2, POLK, BOLL, ARHGAP35, CNN3, BEST4, FAM181B, DOCK11,
RHBDL3, TAF1L, SH3BP2, KEAP1, HMGB4, TEX35, SELENOI, CNOT10, POU2AF2, PWWP3A, TMC8, GAS7, ATP1A4, SERPINI2, POLR1E, GPX1, GAMT, SNRPB2, 10896, TLCD4, DDX20, TBX2, PRORP, SLC2A12, C1QTNF6,
ZMYND11, TMEM65, AMER3, ABRAXAS2, MRFAP1, C1orf94, GPN1, HACD1, KCNV2, RNF146, RTP5, TMEM127, MGRN1, AHSG, ADGRF5, ATP1A3, KLHL22, BDNF, BACE1, ZC2HC1B, CLDN22, FGF16, CLEC4D, TMT1B, MRPL28,
MRPS24, SLFN11, TSC22D4, VARS2, ZFP57, ALPK2, ARPIN-AP3S2, GOLT1B, NXPH3, LANCL2, FADS6, SLC39A1, XRRA1, GTF2H1, CYP2A6, SCN4B, ZNF512B, STXBP3, RBM25, SPATA19, RABL6, KRAS, MMP16, CTSE, OR13D1,
RAD52, ZNF414, AOC2, MAPK3, LDLRAD4, FER1L6, PDE6G, SAE1, NAA20, POLDIP3, IKZF2, C8orf76, FUT9, SPTSSB, TANGO6, LHFPL4, PMF1-BGLAP, IQCH, AQP5, CZIB, LRRC75A, GPS1, RORB, ZFR, PEX13,
CTDSP1, TBL2, OR5P2, MOV10, TRIM64B, ESRP2, ZNF496, PCDHAC2, ETAA1, TMEM119, ANKRD17, OR2D3, POGZ, MAPRE2, SNRPC, ZNF100, RPGRIP1, ZNF652, ST3GAL6, PYROXD1, TSKU, USP20, ADNP, THAP4, PGF,
FAP, GAB1, KRTAP1-1, PFDN2, CRISP2, ITGAV, OR5A1, BCL2L14, ATP2B2, C3orf62, TNRC6C, CCDC71, FAM149B1, CDC42BPA, ALKBH5, KIF17, GCLM, BRS3, ATP23, SLC6A12, BHLHA15, COL8A2, SPSB3, MMP12, ARID4B,
GNRH1, LGALS1, HIPK1, C11orf40, KRTAP4-12, PRR23A, GREM2, ARIH2, NDUFB7, NDUFAF5, MPZL2, OR4F6, WASHC2C, RAB13, FASTK, USB1, NISCH, SNTG1, OPRK1, SGMS2, ZNF117, ZNF385B, MTFR1L, ROS1, SCARA5,
NUBP1, ZBED8, HSF1, PROC, BSPRY, YPEL1, TMEM45B, CABP7, IFI44, APOBEC3F, CCDC117, OR10Q1, TSNARE1, CNOT1, SPPL2C, GATA1, TRIM9, BCCIP, MYBPH, CCL3, SOHLH1, BMP1, ANAPC4, ZBTB7C, GOSR1,
GAS6, RSPH3, GPR180, VDAC3, EEA1, ITSN1, NECTIN2, ATRX, WASL, ZC3HC1, C14orf132, SCYL2, LPCAT2, CCER2, RUFY1, CDIP1, STC2, XRCC2, NPR2, SNRPA, MED25, MRPL58, MID1IP1, TWIST2, GPX3,
GPHB5, GRK7, LMCD1, CIC, ZNF728, ZNF267, MC4R, ALAS2, KRT36, STX5, PHC3, STK10, MOB3C, RAB10, ATP10A, KAT8, FRMD8, WDR82, NKX2-1, SLC10A1, SOAT2, LINS1, CDH17, PALM2AKAP2, BRWD1,
ABCB8, POU2F1, SMARCD3, TMEM200C, RAPH1, YBX3, SPATA21, TNFSF12-TNFSF13, CEP95, SURF2, ATL3, KRTAP9-6, H4C8, MDH1, DEFB135, GPR161, LYZL1, USF1, ESRRB, SNX19, NABP1, MRPS17, IGFBP5, CACNB3, PLAAT5,
KCNJ8, IK, RAE1, RPLP2, CCAR2, KCNG4, KRTAP19-8, DMPK, OR52D1, BAGE, SFXN1, GLYATL3, KRT79, IFNA10, INO80E, ARL8B, RAB11FIP2, ASH1L, ID1, CASP8, AP3S2, PDK2, MAGEC2, OR2H1, SHFL,
ERVW-1, PACSIN3, TMEM247, NYAP2, ZNF398, NFKBIE, HLA-V, PITX1, ERCC2, NR1H2, CSPP1, CA7, ELANE, ATP5ME, ARK2N, ZBTB7B, POTEI, CLEC2B, MEST, GJB3, RCL1, RSPO1, CLEC4M, LRRC27, HS6ST2,
SH3RF3, NAT10, EZR, LAMP5, FAM24B, ZNF780A, MPHOSPH10, KMT2C, TXNRD2, SPRN, AMOTL2, PTGR1, GOLM1, IL20RA, MED28, CX3CR1, C10orf55, MYO1A, HRAS, USP6NL, CRLS1, RANGAP1, C10orf105, DUOXA1, RUFY3,
MED24, S100A1, OR11L1, ZNF217, C10orf120, B4GALT4, LINGO2, REV3L, ADGRL1, TTK, PFDN5, RFXANK, TAF9B, CPAMD8, RIPPLY3, CXorf66, BRD4, BAMBI, ERLIN2, UNC5B, DMXL2, SEZ6, PLOD1, ZNF132, RAMP2,
DLL3, PRPF4, SYT17, CACHD1, TMSB4X, MOBP, ZNF124, FAM199X, CCDC93, SMUG1, OR51A4, SPATA6L, SUMF2, TRPC7, PLPP6, SUGP1, FNDC8, ACTL6A, EPS8L1, PHRF1, DCHS1, EFNA4, HBD, ZCWPW2, RARS1,
NLRP9, WRN, CALCRL, ZNF446, RPRD2, SLCO2A1, NAIF1, CCM2L, CLCNKB, PPP1R14A, TENM4, PLCD3, AWAT1, PUS10, MCEE, CHRNA7, NPC2, OR8B4, ABCF3, PHOX2A, BPY2, ANKRD2, TIAM1, F13B, TRAT1,
DCAF5, ZFP90, KLHL23, GGT1, GNPAT, SMO, PAX4, EZH1, COMMD3-BMI1, BRD8, SPATA22, RAB3A, ARHGAP22, ZNF473, MRPL13, ATG16L1, SLC3A2, SLC26A9, KRABD5, CD1C, TMX1, CHN2, KIAA0753, MUSK, TTLL12,
EPOP, NPTX1, TRAK1, MMP24, NBPF11, DEFB131B, KRTAP19-4, MYH4, ATG16L2, IER3, TTLL3, CD1A, OR10A7, ZNF710, PYROXD2, ENOPH1, GATA3, CARD11, ZNF280C, CNTNAP3, GCC1, LDB1, SCP2, CREB3, CDC50B,
TMBIM1, FRG2B, ORC5, SLAMF8, GPR52, EMC9, MCM3AP, CRYBA2, TGFBR3, GSDMA, RASL12, GZMK, KCNH8, CMA1, PNOC, PRAMEF22, ITK, PSD, SPMIP4, FAM9A, CEP72, TEX13A, CLTCL1, NUDT16, SPRYD4,
GATC, GAL3ST2, PHYHIP, FOXD4L4, C4orf46, SIRT3, ZFP14, LINC02911, GLIPR1, SLC46A3, TMEM135, DTWD1, PRRX1, NSMF, INTS10, PPID, RELN, PARP14, SLC25A31, SWAP70, PIH1D2, RBM4B, ODF2L, PPAT, ZC3H8,
CADM2, SPX, CT45A1, PABIR3, TRIM49D1, ARIH2OS, DDRGK1, ACKR5, SH3BGRL3, FLJ45513, KDM5B, LRPPRC, PCDH20, CPPED1, EFHD2, USP17L4, WDR33, LAPTM4A, SIPA1, MN1, GDPD5, RSPO2, CP, SPOCK2, COX7B,
TRMU, ALDH1L1, PRAMEF17, ARF5, CCDC102B, PRIM1, FAM163A, RNASE3, IFT81, RERE, SLC19A3, CNTFR, CDCA8, SOX12, CISH, SNHG28, OR10Z1, TMEM156, SS18L1, PPP1R1B, FBLN1, GTPBP2, MLL4, MORN4, CACNA1F,
MIOX, STARD6, ANGEL2, OTULINL, CITED1, FBXO2, CBX7, OR8B2, SMN1, PPFIA3, ZNF664, DNAH11, EPHX2, TBL1X, LETM2, SDHAF3, ARFGAP1, SLC10A3, KANK2, C11orf21, EXOSC10, SCN4A, ACSBG1, HPGD, ING5,
GYPC, LRRK1, DIMT1, TNFRSF25, ZNF71, DDIT4, NOSIP, NDUFA10, LATS1, KLHL36, ANTXR2, TTPA, CDHR4, C2orf69, MIR1915HG, PAXBP1, ACOT13, MAP7D1, GFAP, HSPA13, DECR2, TNIP3, TLDC2, SLC35E2B, OR5J2,
CLEC18C, RABEPK, GMCL1, KRTAP2-2, HLA-DPB1, PCDHGC4, ATP9B, ACSS3, CUL9, KIFAP3, DUSP1, SLIRP, A2ML1, PTPN9, TCF21, STX4, GAP43, RRP8, ZBTB47, EPS15, PCYT2, VCX2, ERLIN1, SHC1, DYNLT2B,
XPNPEP2, ALDOA, FOXF2, GPR141, TMEM115, SSR4, HOXB5, THBD, AHI1, SPDEF, CTAG1A, ARID1B, ZNF589, CACNG2, EIF4B, POLR2H, H2AC4, PCED1B, SORCS2, B9D1, C1D, WNT5A, SH2D3A, PMCH, GABRA2,
USP39, RAF1, CHRNA1, POTEF, CLEC4F, KMT5C, MIS18A, UNC79, HACD3, KRTAP10-12, NXPE3, NDUFB1, OR2M3, SGK2, PDGFRB, TMEM171, PSMA4, SPDYE5, ARL3, ARHGEF25, IFT56, CDH4, TRMT112, RBM3, FGFBP2,
HNRNPD, ADAMTS17, ADAM18, GPR174, TST, OTUD6B, PET100, ZNF587, TNF, MNMIP1, SPATA32, SPATA33, DIO3, PFKFB4, ZNF185, WDR1, TFCP2, PCDHGC3, P4HB, NEDD8-MDP1, ZIC1, TUBGCP2, ZNF792, GRAP2, PGBD4,
RASA4B, RPS23, SPART, COPS5, NR1D2, RCN1, PFN2, HOXC4, ADRB2, PKMYT1, GPR15, DDHD1, DYNC2H1, RPS6KA2, FMO1, UBXN11, ADAM9, H3-3B, UGGT2, TJP2, CHCHD1, ICAM1, IL9, TMEM42, C1QL1,
LCE2B, STXBP4, ZNF501, ASPNAT, NSUN3, CACNG7, STIM2, SYNPO, AMELY, CD164, TUBB4A, GEMIN7, BACH1, BTBD2, DRC3, HAVCR1, TUBAL3, FAM151B, SF3B3, TTC27, DNAJC11, FAM186B, KDM4C, SWT1, SPHK2,
SUV39H1, ZSCAN21, SIRT7, GPR137, C12orf57, ANKRD12, NRBP2, TSPY3, MTA2, GCN1, FAM25C, RAB3IL1, POMGNT2, KRTAP12-1, KCNJ13, ZSCAN5B, SPRR2A, TFDP3, PANK1, ITGB7, UCP3, BRCA2, OR2M7, PRRG3, PRDM15,
MINK1, ZCCHC3, STAC, RCAN2, CHRM5, SULT1C2, AGPAT3, OTUD7B, HLA-DMA, EIF4H, ABCG8, USP7, ACP1, RNF10, CSH1, CDC14B, ATP13A5, SPESP1, NFIA, PIP, CLASP1, TMEM182, OR4X2, H2BC4, CASTOR2,
ARHGAP29, IFNA13, BRMS1L, CD96, OGFOD3, TRPM2, SLC22A5, SLC9A7, PTPN23, HIGD1C, CTSC, ARHGAP11A, FOXD2, RBPMS2, OR10A4, ARHGAP6, TRPM8, DHRS7B, SPATA31A1, LYRM2, MED13, CD55, PHF1, TRAF1, CT45A3,
LEFTY2, ATP6AP1L, VPS28, NUSAP1, BCL10, ERI2, ZHX2, MRPL54, DPY19L4, SMAP2, ARL17B, ZNF816-ZNF321P, ZNF672, CAV1, CTU1, GYG2, APOBEC3C, CSRNP2, POU6F1, RSRC2, NTHL1, GBX1, GGH, VWA1, CSN1S1,
TPM2, MARVELD2, SLC9A4, OS9, CST9L, VIL1, VSTM1, ORC2, KIF3C, ATP11AUN, TCFL5, BICDL2, SPHK1, EML3, EPO, SGSM2, CATSPERT, E2F3, LRRC38, HARBI1, SPANXN5, HAO1, DHODH, SACK1E, POTEB2,
STON1-GTF2A1L, SLC7A11, KRT71, RUSC2, SSPN, EDC4, CTR9, KRR1, CACNA1C, PIM2, C4B, HLA-DQA1, ZNF765, C2orf42, CHRM2, PPIAL4C, FGL1, PARD3, ATP6V1F, NBPF4, KLHL2, SLC28A1, SATL1, TAF6L, EPHA4,
KLHL31, FZD1, MRPL46, DND1, NID2, CMTM4, LGALS9C, DDR2, ATP5MF, LRRFIP2, MTUS1, NIPAL3, PCDHGA3, DKC1, MTHFS, NRDE2, KIFC2, MASP1, USP9Y, TMEM63B, AMY1B, CS, BMP2K, CFC1B, ASPRV1,
ISY1-RAB43, SEMA4B, MGAT5, FBXO6, COL25A1, MAX, TRAPPC10, TLCD4-RWDD3, H2AB3, CCDC120, OVCA2, SYNJ2BP-COX16, SPIN2B, CCL4L1, PCDHGA6, EID2B, LOC100288255, SYNGR3, SPDYE6, CGB2, FAM156B, H4C15, DEFB103B, F8A3
